Gene set: Rosiglitazone_HS-578T
Species: Homo sapiens
Database: Harmonizome dataset Tahoe Therapeutics Tahoe 100M Perturbation Atlas
Description: Rosiglitazone perturbation in HS-578T cell line (Tahoe Therapeutics)
Set type: drug perturbation
Association: gene-drug perturbation associations by differential expression of gene following drug perturbation
Measurement: gene expression by RNA-seq

Increased expression (100):
FNDC3B, HSP90AB1, MYH9, ATP13A3, MSN, SMAD3, TRIO, ITGA2, VEGFA, KLF7, STAT1, SERPINE1, NAV2, INHBA, HSP90AA1, CLIC4, TOP2A, PICALM, HIVEP2, PRELID2, ADAM9, ADAM17, ARRDC3, SPTBN1, MAP1B,
NPM1, HYCC1, SPAG9, DPYSL3, CD44, WWTR1, NRIP1, KDM6A, HNRNPA2B1, EDIL3, PPFIBP1, MIER1, CENPF, TNIP1, ARHGAP29, UBR5, RPL3, CNTN5, UAP1, LIMA1, MYL6, IL1B, GRB10, UBA6, JAK2,
ANXA5, NOTCH2, CSF1, RASA2, NRP2, SLC4A7, CKAP5, SHB, PRKD3, CTNNB1, USP47, AGFG1, SOD2, KIF16B, EIF4G2, RB1CC1, VMP1, CCNL1, PLSCR1, TMF1, ITGAV, SFPQ, HNRNPR, SAMD4A, SAMD9,
SEMA3C, PDLIM5, ANLN, CEMIP, PPP1CB, RIPK2, PTBP2, GLS2, THBS1, PSME4, BZW1, KIRREL3, ARHGEF12, EIF4G1, PDE10A, MICAL2, ATP2C1, ACTR3, CDH2, CTNNA1, RNF145, PTEN, HLTF, LNPEP, HMGCS1

Decreased expression (100):
IGFBP3, NDRG1, VIM, COL1A1, HSPA5, TGFBI, TMSB10, COL1A2, GAPDH, HSP90B1, IER3, MT2A, CDH13, COL5A1, FTL, LOX, CALR, COL6A3, RPS8, HLA-B, RPL35A, TPM4, ACTG1, TMEM158, LOXL2,
PTMA, CAVIN1, TIMP3, FBN1, MTDH, SPARC, EIF1, TPT1, CANX, PLOD2, FN1, P4HB, P4HA2, GNAS, COL6A1, S100A9, RPS6, PGK1, LIMS1, SPOCK1, TRPS1, MARCKS, RPL8, RRBP1, COL6A2,
ADAMTS6, LMAN1, PSD3, GNB1, RPL28, LGALS1, S100A10, AHNAK, RPL37A, S100A6, RPL30, RPLP1, ERO1A, CLMP, RPS19, RPL19, WSB1, KPNB1, HLA-A, RPL26, VDAC1, PFKFB4, CTSB, LOC112694756, RPL12,
RPL36, RPL34, RPS24, GFPT1, LMNA, RPL23, CXCL8, COL3A1, RPS27A, EHD2, SLC25A37, IFI6, SLC5A3, COL7A1, ARL4C, RPS20, ZBTB20, MAP4, OXR1, NKAIN3, ANXA2, LAMB3, RPS3, SORBS2, ASAP1
